Gene set: DC-99-NQ50_1uM
Species: Homo sapiens
Database: Harmonizome dataset NIBR DRUG-seq U2OS MoA Box Gene Expression Profiles
Description: Dose=1uM, 4-methyl-2-(2-oxo-3-(4-(trifluoromethyl)benzyl)imidazolidin-1-yl)-N-(pyridin-3-ylmethyl)thiazole-5-carboxamide, SCD inhibitor targeting SCD (Novartis, 25095148)
Link: https://pubchem.ncbi.nlm.nih.gov/compound/25095148
Set type: drug perturbation
Association: gene-drug perturbation associations by differential expression of gene following drug perturbation
Measurement: gene expression by RNA-seq

Increased expression (3):
RPS29 RPL35 DDTL

Decreased expression (2):
DNAJA3, MYL6
